# sulfathiazole

Organism: Homo sapiens
Source: DSigDB
Evidence: expression signature from Connectivity Map microarrays

Down in PC3 cells (1):
- HMGA1 (high mobility group AT-hook 1)

Up in PC3 cells (4):
ADK, EID1, KTN1, UTP18
